NVP-BHG712_NCI-H1792
Homo sapiens, Harmonizome dataset Tahoe Therapeutics Tahoe 100M Perturbation Atlas

NVP-BHG712 perturbation in NCI-H1792 cell line (Tahoe Therapeutics)

Set type: drug perturbation
Association: gene-drug perturbation associations by differential expression of gene following drug perturbation
Measurement: gene expression by RNA-seq

Increased expression (100):
- NDRG1 (N-myc downstream regulated 1)
- IGFBP3 (insulin like growth factor binding protein 3)
- HIVEP2 (HIVEP zinc finger 2)
- MYC (MYC proto-oncogene, bHLH transcription factor)
- RPS19 (ribosomal protein S19)
- HSP90AA1 (heat shock protein 90 alpha family class A member 1)
- ITPR1 (inositol 1,4,5-trisphosphate receptor type 1)
- ABTB2 (ankyrin repeat and BTB domain containing 2)
- SLC6A6 (solute carrier family 6 member 6)
- LOC112694756 (uncharaterized LOC112694756)
- INTS6 (integrator complex subunit 6)
- RPL36 (ribosomal protein L36)
- NHS (NHS actin remodeling regulator)
- IFI44L (interferon induced protein 44 like)
- DDIT3 (DNA damage inducible transcript 3)
- RPS12 (ribosomal protein S12)
- AADAC (arylacetamide deacetylase)
- EIF4H (eukaryotic translation initiation factor 4H)
- ANGPTL4 (angiopoietin like 4)
- VEGFA (vascular endothelial growth factor A)
- TIMP1 (TIMP metallopeptidase inhibitor 1)
- GBE1 (1,4-alpha-glucan branching enzyme 1)
- RPS17 (ribosomal protein S17)
- MT2A (metallothionein 2A)
- RPS3 (ribosomal protein S3)
- SRRM2 (serine/arginine repetitive matrix 2)
- NAV2 (neuron navigator 2)
- ATXN1 (ataxin 1)
- FTL (ferritin light chain)
- PPP1R15A (protein phosphatase 1 regulatory subunit 15A)
- RPL35A (ribosomal protein L35a)
- RACK1 (receptor for activated C kinase 1)
- FN1 (fibronectin 1)
- AKAP12 (A-kinase anchoring protein 12)
- SMAD3 (SMAD family member 3)
- IFITM3 (interferon induced transmembrane protein 3)
- ENO2 (enolase 2)
- ABL2 (ABL proto-oncogene 2, non-receptor tyrosine kinase)
- CEP250 (centrosomal protein 250)
- KCNMA1 (potassium calcium-activated channel subfamily M alpha 1)
- ZSWIM6 (zinc finger SWIM-type containing 6)
- B2M (beta-2-microglobulin)
- PLOD2 (procollagen-lysine,2-oxoglutarate 5-dioxygenase 2)
- ALCAM (activated leukocyte cell adhesion molecule)
- LOXL2 (lysyl oxidase like 2)
- RPL11 (ribosomal protein L11)
- RAD51B (RAD51 paralog B)
- ADAMTS14 (ADAM metallopeptidase with thrombospondin type 1 motif 14)
- BNIP3L (BCL2 interacting protein 3 like)
- HNRNPH1 (heterogeneous nuclear ribonucleoprotein H1)
- GRB10 (growth factor receptor bound protein 10)
- FOSB (FosB proto-oncogene, AP-1 transcription factor subunit)
- RPL37 (ribosomal protein L37)
- GFPT2 (glutamine--fructose-6-phosphate transaminase 2)
- RPL37A (ribosomal protein L37a)
- NLK (nemo like kinase)
- SOS1 (SOS Ras/Rac guanine nucleotide exchange factor 1)
- RPL31 (ribosomal protein L31)
- GALNT18 (polypeptide N-acetylgalactosaminyltransferase 18)
- RPL3 (ribosomal protein L3)
- COL7A1 (collagen type VII alpha 1 chain)
- LMNA (lamin A/C)
- FTH1 (ferritin heavy chain 1)
- RPL19 (ribosomal protein L19)
- RPL18 (ribosomal protein L18)
- RNF213 (ring finger protein 213)
- PFKFB4 (6-phosphofructo-2-kinase/fructose-2,6-biphosphatase 4)
- SEPTIN9 (septin 9)
- ASPH (aspartate beta-hydroxylase)
- SHB (SH2 domain containing adaptor protein B)
- LRMDA (leucine rich melanocyte differentiation associated)
- ZNF469 (zinc finger protein 469)
- RPS13 (ribosomal protein S13)
- EFCAB13 (EF-hand calcium binding domain 13)
- RPL17-C18orf32 (RPL17-C18orf32 readthrough)
- IFITM1 (interferon induced transmembrane protein 1)
- PMEPA1 (prostate transmembrane protein, androgen induced 1)
- IFI6 (interferon alpha inducible protein 6)
- RPS4X (ribosomal protein S4 X-linked)
- FAM219A (family with sequence similarity 219 member A)
- RPL27 (ribosomal protein L27)
- TPI1 (triosephosphate isomerase 1)
- EEF2 (eukaryotic translation elongation factor 2)
- COL27A1 (collagen type XXVII alpha 1 chain)
- DDIT4 (DNA damage inducible transcript 4)
- ZNF638 (zinc finger protein 638)
- DDX5 (DEAD-box helicase 5)
- CALM1 (calmodulin 1)
- MCL1 (MCL1 apoptosis regulator, BCL2 family member)
- LGALS3 (galectin 3)
- ATP5MC2 (ATP synthase membrane subunit c locus 2)
- PTPRB (protein tyrosine phosphatase receptor type B)
- HLA-C (major histocompatibility complex, class I, C)
- TGFB1 (transforming growth factor beta 1)
- HNRNPA2B1 (heterogeneous nuclear ribonucleoprotein A2/B1)
- LAMC1 (laminin subunit gamma 1)
- IFI27 (interferon alpha inducible protein 27)
- MAGI2 (membrane associated guanylate kinase, WW and PDZ domain containing 2)
- IFI44 (interferon induced protein 44)
- RPS6 (ribosomal protein S6)

Decreased expression (100):
GAPDH, NAMPT, HSP90B1, CXCL8, HSPA5, ELL2, CD55, HIF1A, VIM, RICTOR, TFPI2, CD44, OSMR, RBM39, PTGS2, KDM2A, UBC, FNDC3B, ZMYND8, NRP1, USP34, GLCCI1, RAB1A, ZEB2, ARHGAP5,
ABCA1, APBB2, GOLGA4, TM4SF1, LMAN1, STC1, PDE4D, PTMA, PITPNC1, KDM3A, CTNND1, PTPN12, NPC1, RAB27B, SPRED2, SETD5, ATP13A3, IQGAP1, KMT2C, WSB1, PDIA3, ITGB1, CANX, CYP1B1, JMJD1C,
ITGA2, RAI14, OGA, AHNAK, SOD2, OXSR1, ZC3H12C, DENND4A, DNAJC1, P4HB, AKAP13, SIPA1L1, NRG1, GCC2, IER3, ETV6, TPT1, NUMB, NIPBL, ITCH, CSGALNACT1, SPAG9, SCD, TPST1, RAP1B,
PSD3, FUT8, PARD3, ZBTB20, TRPC4AP, NR3C1, RNF24, EREG, SSH2, TMEM263, BRAF, ACTR2, RPS6KA3, CDH2, ANTXR2, SNX9, RASSF8, GLG1, NPEPPS, S100A10, PJA2, BMERB1, MIB1, MAN2A1, NCOA7
